Organism: Homo sapiens
Source: Enrichr library LINCS L1000 Chem Pert Consensus Sigs
Set type: genes differentially expressed after treatment with a drug or compound
Resource: https://maayanlab.cloud/sigcom-lincs/#/Download

Up-regulated or higher (249):
MET, PTP4A3, FGFR4, BCL2A1, MDFIC, DDAH1, EMP3, S100A9, ANAPC15, CNN2, KCTD14, CCDC86, RNF167, PLPP2, GIMAP6, CRLF1, DNM1L, EIF4A1, RAB5C, NDUFA7, GSTK1, COA3, PVALB, FJX1, RHCG,
PLSCR3, SPRR1B, MAPRE1, NUTF2, MYO1C, TMEM100, ACTC1, KAZN, TMEM147, ARHGEF10, CAPG, FAM216A, RAB1B, PIMREG, RCBTB2, ANP32A, MIF, EXT1, GPX1, DAZAP1, PCBP4, TSPAN4, BIN1, AKR1B1, HNMT,
DDX47, APOBEC3A, YWHAE, REG3A, HSPB8, RHOD, LIMCH1, CNPY3, FANCG, IFI30, TNNT1, SLC14A1, DEPDC1, EVI2A, GRINA, FLNC, KRT13, KRT8, CNR1, DPYD, FOLR1, ACTA1, RHOBTB1, NPM3, APBB2,
UCHL1, THAP11, CORO1B, SCAND1, LGALS1, GSTZ1, NME3, SYNM, ACADVL, TLN1, PGAP3, FBN2, PLXNB2, LGR5, KRT19, SLC4A1, S100A7, NLGN1, DALRD3, PLAC8, TIAM1, FOXF1, CSNK1G2, KRT15, TOR4A,
PPP1R14B, INPP4B, ID1, LTA4H, CBS, SDC4, COTL1, HDAC9, TRIP10, SFN, VASP, POLR2I, KANK1, LOXL2, HACD3, ANXA6, TNFRSF25, TBCB, NRCAM, QPRT, LITAF, FSD1, TRMT112, NXN, HMG20B,
ST6GALNAC2, TSPO, SOX9, ALDH3A1, S100A2, CYBA, PPP1R3C, CUTA, MAN1C1, TARBP1, SMYD2, BMP2, MMP7, NDRG2, TMEM132A, SCARA3, CENPX, FOXF2, ABLIM3, KIAA0753, SERPINB5, AGPAT5, SDC1, SLC22A17, OTUB1,
FXYD6, PHKA1, ITIH5, JUP, CYB561, FSTL3, KCNJ15, TES, DMBT1, S100A8, TIMM22, EIF2S3, ZSCAN18, RBM47, TRIM16, ADGRE2, PITPNC1, ADAM19, LMNB1, SLC7A5, HLA-DQA1, ADM, QTRT1, NES, FXYD5,
SRC, SLC4A4, PLEKHJ1, SUPV3L1, MRPS27, EIF3G, EFHD1, ALDH3A2, COA4, AZGP1, CAPNS1, JCHAIN, PUS7, ANXA1, METRN, ALPK3, OXA1L, PENK, MACROD1, RRS1, SLC2A4RG, ZNF232, PSRC1, PLIN3, CD320,
CBX5, WIF1, TBXA2R, DIO2, FZD10, DNAAF5, PLPP3, SPEN, RND3, SPRR3, KRT14, SERPINB1, IMPA2, CAPN6, MYL1, OLFML2A, HMGA2, PAMR1, PLEK2, IL1B, SH3BP4, P3H2, TIMM13, SPRR1A, KCNN3,
KRT7, REG1A, AQP3, FKBP11, CALML3, CSF2RB, IL7R, CYB5A, CTNND1, CD96, FADD, KRT18, TLR4, SLN, FXYD2, KAT2A, MT1X, APOBEC3B, IGFBP6, ZIC1, FZD2, TTN, S100A14, NUDT9

Down-regulated or lower (248):
PLXNC1, COL10A1, WDR47, MAOB, ATXN1, ZNF652, CPE, MICAL2, DPYSL3, RGCC, GSN, NMI, RNASE1, GREB1, RUNX3, NR4A1, EPHA3, CILP, TLE4, SLC9A6, EGR4, CD55, ABCA5, USP46, CYFIP2,
ZNF589, MFSD6, PRAME, SARAF, TCN1, DPYSL2, PELI1, SC5D, EGR3, LCP1, ZFPM2, SPARC, RGS1, F2RL1, DHCR24, CD36, ASPN, INHBA, SLC19A2, GPNMB, KDM3A, HOMER1, SPAG1, TMEM131, ODC1,
EGR2, ADGRG2, CRYBG1, IRS1, SERPINA3, CAMP, FILIP1L, NR2F2, GPM6B, MAMLD1, HSPA6, HAL, CFB, SUCO, TRIB2, GAS1, INPP5F, IFI27, FGF13, SCUBE2, EXOC1, RSAD2, NOX4, CCL2, ARPP19,
NPIPB3, MAP4K4, MATN2, FOSB, HSD17B7, GCC2, TMEM50A, PDLIM5, MAF, COG7, PDGFC, NSF, LUM, FAP, IFI44, CNIH4, OSBPL8, AEBP1, NSG1, MAGED1, PGRMC1, CASP3, WT1, DAPK1, QPCT,
AHNAK2, LGR4, SPON1, HBEGF, ZNF721, CDK17, COMP, CCN2, FGB, SQLE, PANK2, LAMP5, TFAP2C, NRBF2, DCN, JAG1, FABP4, CYP51A1, ITGB1BP1, CCN1, CHPT1, PRKAR2B, HIGD1A, FIP1L1, DEGS1,
PDGFRA, HSD17B11, SERPINA5, SERPINF1, LRRC15, USP1, MXRA5, F5, IDI1, APOD, OAS1, EPYC, ATF3, SELENOP, ANOS1, ZC3H12A, THBS2, VCAN, STIMATE, SIRT3, PAEP, DUSP11, CEACAM5, RBP4, PTGER4,
AK4, PDGFRL, VRK1, NUSAP1, TSPAN13, MSMO1, PER2, COL11A1, CLEC2B, REEP1, GNPTAB, KLF10, LAPTM4B, IL13RA2, VTCN1, LEF1, THBS1, EIF1B, MEF2A, A2M, AQP1, HP, TCF4, MAFB, HSP90B1,
PPP1R13B, COL15A1, ERG28, DENND1B, SFRP4, MYO5C, DCLK1, COXFA4, EGR1, SEMA3C, HERC6, CHIC2, C1D, INHBB, CDS1, KLK11, HOXD1, OPTN, IGF1, IGFBP2, HTR2B, PNMA1, MOAP1, SLC2A1, SCNN1A,
MYD88, MYO1D, CCL8, HMGCS1, FUCA1, TMX4, COX6C, PRSS8, CRISP3, GCH1, SYBU, TRIM22, SYT1, TUBB2A, SPP1, IKZF1, MPHOSPH8, BHLHE41, GNAI1, HECA, CTSK, HOXC6, NR4A2, SNRK, LSM5,
SERPINB4, SERINC1, MAP7, ARG1, F13A1, FGA, SLC30A1, FN1, COL14A1, MEIS2, COL5A2, ESRP1, RNF103, FBLN1, IFI16, ACAA1, MCL1, PAN2, EPHA4, SERPINA1, EIF5, COX5A, ENPP1

Gene list: Pyrantel-Pamoate
